# AC-91-WE67_1uM

Organism: Homo sapiens
Source: Harmonizome dataset NIBR DRUG-seq U2OS MoA Box Gene Expression Profiles
Set type: drug perturbation
Association: gene-drug perturbation associations by differential expression of gene following drug perturbation
Measurement: gene expression by RNA-seq

Dose=1uM, Acetovanillone, NADPH Oxidase Inhibitors targeting NOX3, NOX1 (Novartis, 2214)

Increased expression (9):
- CDC20 (cell division cycle 20)
- CYP4F2 (cytochrome P450 family 4 subfamily F member 2)
- UBC (ubiquitin C)
- SURF1 (SURF1 cytochrome c oxidase assembly factor)
- EIF4E2 (eukaryotic translation initiation factor 4E family member 2)
- PPDPF (pancreatic progenitor cell differentiation and proliferation factor)
- HBG1 (hemoglobin subunit gamma 1)
- RPL31 (ribosomal protein L31)
- HLF (HLF transcription factor, PAR bZIP family member)

Decreased expression (16):
PIGC PTPRA DTD1 MICAL2 SAMD4B ZNF331 HERC1 TRAK1 KIAA1143 IL27RA IDE HIRIP3 LIN7B STAM CARM1 HMGA2

Link: https://pubchem.ncbi.nlm.nih.gov/compound/2214
